Organism: Homo sapiens
Source: Harmonizome dataset LINCS L1000 CMAP Signatures of Differentially Expressed Genes for Small Molecules
Set type: small molecule perturbation
Association: gene-small molecule associations by differential expression of gene following small molecule perturbation
Measurement: gene expression by L1000 assay

Increased expression (27):
- DOK5 (docking protein 5)
- VPS28 (VPS28 subunit of ESCRT-I)
- COL3A1 (collagen type III alpha 1 chain)
- ITGA4 (integrin subunit alpha 4)
- ARL4C (ARF like GTPase 4C)
- 1060P11.3
- TM4SF1 (transmembrane 4 L six family member 1)
- GTPBP8 (GTP binding protein 8)
- UBQLN2 (ubiquilin 2)
- IER5 (immediate early response 5)
- RBP1 (retinol binding protein 1)
- VTCN1 (V-set domain containing T cell activation inhibitor 1)
- CCND2 (cyclin D2)
- TPBG (trophoblast glycoprotein)
- CTNND1 (catenin delta 1)
- ADD3 (adducin 3)
- ELANE (elastase, neutrophil expressed)
- NIBAN1 (niban apoptosis regulator 1)
- MEF2C (myocyte enhancer factor 2C)
- S100A8 (S100 calcium binding protein A8)
- HDAC9 (histone deacetylase 9)
- PPIB (peptidylprolyl isomerase B)
- CADM1 (cell adhesion molecule 1)
- SULF1 (sulfatase 1)
- CHI3L1 (chitinase 3 like 1)
- COL11A1 (collagen type XI alpha 1 chain)
- H1-2 (H1.2 linker histone, cluster member)

Decreased expression (37):
APOD, BASP1, CCL5, CD81, CDKN1C, CHRDL1, CP, CPS1, DFFB, ELF1, F3, FABP5, FN1, FOLR1, GHR, GNA11, GPX3, IGF1R, IGKV1-5, IRS2, KANK2, LUC7L3, MALT1, MAPK1IP1L, MGLL,
PLK1, SFN, SFPQ, SKP1, SPOCK1, SYNCRIP, SYNGR3, TATDN2, TFPI, TGM2, TOP1, TSPAN13

Gene set: BRD-K05673000_Dicloxacillin sodium salt hydrate_MCF7_6.0_h_10.0_um
